# CPC009 MCF7 24H-BRD-K97534490-10.0

Organism: Homo sapiens
Source: Enrichr library LINCS L1000 Chem Pert
Set type: genes differentially expressed after treatment with a drug or compound
Resource: https://clue.io/

Up-regulated or higher (87):
- ACAA2 (acetyl-CoA acyltransferase 2)
- ADH5 (alcohol dehydrogenase 5 (class III), chi polypeptide)
- ANGEL2 (angel homolog 2)
- ARHGAP25 (Rho GTPase activating protein 25)
- ARHGEF10 (Rho guanine nucleotide exchange factor 10)
- ASAP2 (ArfGAP with SH3 domain, ankyrin repeat and PH domain 2)
- ASMTL (acetylserotonin O-methyltransferase like)
- ATP6V0A1 (ATPase H+ transporting V0 subunit a1)
- ATP6V0E1 (ATPase H+ transporting V0 subunit e1)
- AVEN (apoptosis and caspase activation inhibitor)
- BAHCC1 (BAH domain and coiled-coil containing 1)
- BCLAF1 (BCL2 associated transcription factor 1)
- BHLHE40 (basic helix-loop-helix family member e40)
- BIRC3 (baculoviral IAP repeat containing 3)
- C5 (complement C5)
- CACNG5 (calcium voltage-gated channel auxiliary subunit gamma 5)
- CAND1 (cullin associated and neddylation dissociated 1)
- CAND2 (cullin associated and neddylation dissociated 2 (putative))
- CAP2 (cyclase associated actin cytoskeleton regulatory protein 2)
- CAPRIN1 (cell cycle associated protein 1)
- CDH3 (cadherin 3)
- CDHR1 (cadherin related family member 1)
- CEP76 (centrosomal protein 76)
- CHRNA4 (cholinergic receptor nicotinic alpha 4 subunit)
- COPS8 (COP9 signalosome subunit 8)
- COPZ1 (coat protein complex I subunit zeta 1)
- CORO1A (coronin 1A)
- CTBP2 (C-terminal binding protein 2)
- CTRB2 (chymotrypsinogen B2)
- DKK3 (dickkopf Wnt signaling pathway inhibitor 3)
- DLEC1 (DLEC1 cilia and flagella associated protein)
- DNAJC22 (DnaJ heat shock protein family (Hsp40) member C22)
- DTNA (dystrobrevin alpha)
- DTX2 (deltex E3 ubiquitin ligase 2)
- DUSP22 (dual specificity phosphatase 22)
- EEF1D (eukaryotic translation elongation factor 1 delta)
- ERLIN1 (ER lipid raft associated 1)
- FAM149B1 (family with sequence similarity 149 member B1)
- FAM234B (family with sequence similarity 234 member B)
- FTSJ1 (FtsJ RNA 2'-O-methyltransferase 1)
- GAPDH (glyceraldehyde-3-phosphate dehydrogenase)
- GRN (granulin precursor)
- H2BC8 (H2B clustered histone 8)
- HAVCR1 (hepatitis A virus cellular receptor 1)
- ID3 (inhibitor of DNA binding 3)
- ID4 (inhibitor of DNA binding 4)
- IFNW1 (interferon omega 1)
- IFT74 (intraflagellar transport 74)
- KCNK5 (potassium two pore domain channel subfamily K member 5)
- KNG1 (kininogen 1)
- L1CAM (L1 cell adhesion molecule)
- LAMB4 (laminin subunit beta 4)
- LGR4 (leucine rich repeat containing G protein-coupled receptor 4)
- LINC00472 (long independently transcribed non-coding RNA 472)
- LOX (lysyl oxidase)
- LSM14A (LSM14A mRNA processing body assembly factor)
- MBNL1 (muscleblind like splicing regulator 1)
- MLNR (motilin receptor)
- MPP3 (MAGUK p55 scaffold protein 3)
- NPR1 (natriuretic peptide receptor 1)
- NPRL3 (NPR3 like, GATOR1 complex subunit)
- OLFML2B (olfactomedin like 2B)
- OPRM1 (opioid receptor mu 1)
- OTOF (otoferlin)
- PLSCR2 (phospholipid scramblase 2)
- PLXDC1 (plexin domain containing 1)
- PROS1 (protein S)
- PRPF18 (pre-mRNA processing factor 18)
- PYCR3 (pyrroline-5-carboxylate reductase 3)
- SLC26A1 (solute carrier family 26 member 1)
- SLC29A1 (solute carrier family 29 member 1 (Augustine blood group))
- SOS2 (SOS Ras/Rho guanine nucleotide exchange factor 2)
- TMT1A (thiol methyltransferase 1A)
- ZNF783 (zinc finger protein 783)
- ZNF79 (zinc finger protein 79)
- ZNF839 (zinc finger protein 839)
- ZNF93 (zinc finger protein 93)
- ZNHIT1 (zinc finger HIT-type containing 1)
- ZNHIT2 (zinc finger HIT-type containing 2)
- ZNHIT3 (zinc finger HIT-type containing 3)
- ZNHIT6 (zinc finger HIT-type containing 6)
- ZPBP (zona pellucida binding protein)
- ZRSR2 (zinc finger CCCH-type, RNA binding motif and serine/arginine rich 2)
- ZSCAN12 (zinc finger and SCAN domain containing 12)
- ZSCAN16 (zinc finger and SCAN domain containing 16)
- ZYX (zyxin)
- ZZEF1 (zinc finger ZZ-type and EF-hand domain containing 1)

Down-regulated or lower (85):
ALDOC, BCLAF1, ALMS1, NOTCH2, DUSP4, CD4, CTNND1, HDGFL3, TUBB6, LAGE3, DECR1, H4C4, GOLGB1, RAB31, PI3, ATP6V1D, HAND2, CD8B, BCL6, GGTLC2, CXCR3, AASDHPPT, ARL1, CD3G, GALE,
CREBBP, KIF14, DENND3, GNPAT, COPB2, EXOC2, CNTLN, CD207, MYL9, BABAM2, CCHCR1, AP3S2, H2AC11, RAI14, HDC, PIN1, CD24, SLC25A14, ERG28, COG7, CALM1, CCDC92, TSPAN6, EED, BLNK,
DUSP3, TMCO1, CNOT4, MNAT1, ANPEP, FLT1, DDX19A, CUL4B, TPD52L2, CISD1, CD7, CES3, SLC35F6, DNAJC24, ATP9A, ATP2A3, ETF1, LSR, CHD3, AFM, ANXA11, GAR1, DDX47, C6orf62, CSNK1D,
ASPN, IQGAP1, FLNA, BZW1, DUSP7, AUP1, TM9SF3, CD6, GFI1B, CDC34
